Organism: Homo sapiens
Source: Enrichr library LINCS L1000 Chem Pert
Set type: genes differentially expressed after treatment with a drug or compound
Resource: https://clue.io/

Up-regulated or higher (182):
ABCC6, ACAN, ACHE, ACTB, ADCY3, ADCY9, ADCYAP1, AGPAT3, AHCYL1, AKAP8L, AKR7A2, AKT1, ALDH3B1, ALOX5AP, ALPG, AMOT, AP3S2, APOC1, ARF4, ARID4B, ARL4C, ARPP19, ARSD, ASPM, AURKA,
BIRC2, BLCAP, BLNK, BLOC1S1, BMP7, BPHL, C21orf91, CALM2, CALU, CAPN1, CAPN10, CCDC144A, CCNA2, CD36, CDH4, CDKN2D, CEP135, CEP68, CFH, CHRNA2, CLCN7, CLEC4A, CLPX, CLU, CNDP2,
CNOT8, CNTN5, COPS8, CRB1, CRK, CRLF1, CS, CSAD, CST8, CTAGE11P, CTRB2, CUL5, CYP2A7P1, CYP2D6, CYTH2, DCLK1, DDR2, DENR, DICER1, DNMT3L, DPM2, DST, DTL, DUSP9, ENSA,
EPHX2, EPM2A, EPN2, ERC2, ERG28, ESR1, ETV2, FADS3, FAM163A, FBXO24, FOSL2, FOXI1, GJA4, GLRX, GNL3L, GPR37, GPX3, GTF2F1, GTF2H3, HBS1L, HECA, HESX1, HSP90B1, HSPA13, HSPH1,
HUS1, ICAM1, IDUA, IER3, IGFBP1, IGHM, INTS9, IQGAP1, ITGB3, KCNK10, KCNK7, L1CAM, LHCGR, MACF1, MELK, MSX1, NCR1, NKAPD1, NOL3, NPAS1, NPEPL1, NRG1, NRSN2, NRTN, PKLR,
PKP3, PLCB3, PLS1, PLSCR2, PLVAP, PLXDC1, PLXNA1, PLXNB1, PODXL, POLR2I, POLR3F, PPIG, PPP1R14D, PRX, PTGES, PXMP2, RABL6, RASGRF1, REEP4, RELB, RFPL2, RFX1, RGS5, RIMS2, RNASEH2A,
RPA1, RPL18, SERPINB13, SIKE1, SLC22A1, SLC29A1, SLC30A10, SLC38A6, SLC38A7, SLC3A2, SNX6, SOD2, SOX11, SPACA9, SPINK2, SPN, SPRED2, SRPK3, SSTR3, STIMATE, SUGCT, SYNGR3, TEAD3, TLCD3A, TM4SF1,
TP53BP1, TRIM13, VCAM1, ZDHHC6, ZNF451, ZNF586, ZW10

Down-regulated or lower (157):
RAP2C, GFRA3, GPER1, GPX7, HOOK1, ATP2C1, DZIP3, SHLD2, NRAS, DNAJC4, PAICS, EIF1, CXCR5, APOBEC1, RPS6KA1, IKBKE, FGF2, BCL6, HPGDS, SLC27A3, FEM1C, CBS, NUP133, KIAA0753, CTTN,
CLPTM1, SLF2, CACFD1, CAPN2, ANKEF1, FTCD, DGKA, MACF1, BCLAF1, NOS2, ASIC4, CCT3, CYP2W1, UBE3C, DPP6, DICER1, HMGCS1, ACOT7, H2AC6, AGFG1, HSF1, TSPAN4, GPC4, CADM4, CELF1,
ALOX12, CDC40, CCT5, GABRQ, DLX4, ADAM22, CD86, HAUS5, ZMYM2, KIF14, AP1M2, PECR, GABRG2, AAGAB, PRKACA, PSMG1, ATG2B, INTS13, RRS1, ELP1, DSCC1, GART, ASRGL1, SLC45A2, EED,
FRMD4B, FRS3, C2CD5, RPS6, HLA-DMA, ARFIP1, URI1, ARL1, MAOB, BAZ2A, TCERG1, F11R, GRAMD4, CDC25A, CACNA1I, HPX, FPGT, DYRK1B, E2F3, FLNB, CARMIL1, GAS7, RRP8, ALOX12B, PRAF2,
HES1, CHMP6, GUCY1A2, AKR1B1, THAP11, GGNBP2, ADGRE3, DTNA, MAB21L4, CSH1, NR3C2, HLA-DRA, NSD2, ABCA7, ATP6V1D, ILF2, POP4, ARF1, ETV4, FER1L4, AMH, GH1, CTNS, WNT6, ASTN1,
MRPL19, TJP1, H3-3B, ABHD2, AHSG, FCGR2C, SMNDC1, H2AC4, GIP, APBA2, GRIK3, POLD4, TRAM2, GRM2, HEMK1, AMBRA1, TIMM9, MAIP1, ATXN2L, ATP2B2, GOLGA6A, ACOX1, ALCAM, GRIA3, ARAP3,
GNPAT, ST3GAL5, ANKRA2, HGFAC, GMDS, TRAPPC6A, C2

Gene set: CPC006 MCF7 24H-BRD-K41859756-10.0
